Organism: Homo sapiens
Source: Harmonizome dataset Tahoe Therapeutics Tahoe 100M Perturbation Atlas
Set type: drug perturbation
Association: gene-drug perturbation associations by differential expression of gene following drug perturbation
Measurement: gene expression by RNA-seq

Increased expression (100):
IGFBP3, ITGA2, ATP13A3, WWTR1, STC1, ZBTB20, HMGA2, ANTXR2, OSMR, CD44, EDIL3, DPYSL3, MAP4K4, HAS2, FTH1, DOCK5, IGFBP7, NRP1, SIPA1L3, ST3GAL1, NR3C1, ARRDC3, TMEM165, NFKBIZ, TM4SF1,
KLF7, VPS13B, SLC4A7, MAP3K5, ZBTB38, ANKH, ERRFI1, DLG1, TMF1, NPC1, ELL2, IFI6, ANKRD12, EFNA5, LOXL2, EVI5, UACA, POSTN, PHLDA1, SYNJ2, JAK2, FN1, RFX8, DUSP6, SMAD3,
CLMP, MRPS6, LDHA, PTBP3, RASA2, PTPN12, VEGFC, CDC27, MX2, KAZN, PTK2, RICTOR, TXNRD1, TFPI, ECE1, CASK, RB1CC1, JMJD1C, RIPK2, PLSCR1, SLC7A2, MBNL1, GSK3B, IL6, MARCHF3,
PPFIBP1, FBXL13, SVIL, EGR1, STAT1, WDPCP, AVL9, VMP1, CD59, SAMD9, PRKRIP1, NKTR, PRRX1, FAM107B, ANKRD28, C1GALT1, CDK19, SGIP1, KDM7A, HIPK3, UBA6, RNF19A, SOCS5, TAOK3, RARS1

Decreased expression (100):
- HSPA5 (heat shock protein family A (Hsp70) member 5)
- TRIO (trio Rho guanine nucleotide exchange factor)
- COL1A1 (collagen type I alpha 1 chain)
- CDH13 (cadherin 13)
- COL6A3 (collagen type VI alpha 3 chain)
- NDRG1 (N-myc downstream regulated 1)
- CADM1 (cell adhesion molecule 1)
- HSP90B1 (heat shock protein 90 beta family member 1)
- COL5A1 (collagen type V alpha 1 chain)
- SPOCK1 (SPARC (osteonectin), cwcv and kazal like domains proteoglycan 1)
- TMSB10 (thymosin beta 10)
- TIMP3 (TIMP metallopeptidase inhibitor 3)
- IER3 (immediate early response 3)
- KCNMA1 (potassium calcium-activated channel subfamily M alpha 1)
- FBN1 (fibrillin 1)
- ENO1 (enolase 1)
- ADAMTS6 (ADAM metallopeptidase with thrombospondin type 1 motif 6)
- MT2A (metallothionein 2A)
- MYH9 (myosin heavy chain 9)
- VIM (vimentin)
- FTL (ferritin light chain)
- RPS8 (ribosomal protein S8)
- AHNAK (AHNAK nucleoprotein)
- FNDC3B (fibronectin type III domain containing 3B)
- GBE1 (1,4-alpha-glucan branching enzyme 1)
- COL6A2 (collagen type VI alpha 2 chain)
- COL7A1 (collagen type VII alpha 1 chain)
- UBC (ubiquitin C)
- COL6A1 (collagen type VI alpha 1 chain)
- SQSTM1 (sequestosome 1)
- UBR5 (ubiquitin protein ligase E3 component n-recognin 5)
- RPL35A (ribosomal protein L35a)
- ACTG1 (actin gamma 1)
- RPS6 (ribosomal protein S6)
- TGFBI (transforming growth factor beta induced)
- COL1A2 (collagen type I alpha 2 chain)
- CALD1 (caldesmon 1)
- MARCKS (myristoylated alanine rich protein kinase C substrate)
- PTMA (prothymosin alpha)
- JARID2 (jumonji and AT-rich interaction domain containing 2)
- PLOD2 (procollagen-lysine,2-oxoglutarate 5-dioxygenase 2)
- CANX (calnexin)
- MTDH (metadherin)
- ABI3BP (ABI family member 3 binding protein)
- CALR (calreticulin)
- HILPDA (hypoxia inducible lipid droplet associated)
- LPP (LIM domain containing preferred translocation partner in lipoma)
- IARS1 (isoleucyl-tRNA synthetase 1)
- HSP90AA1 (heat shock protein 90 alpha family class A member 1)
- RBMS3 (RNA binding motif single stranded interacting protein 3)
- HNRNPA2B1 (heterogeneous nuclear ribonucleoprotein A2/B1)
- FGFR1 (fibroblast growth factor receptor 1)
- ZSWIM6 (zinc finger SWIM-type containing 6)
- DST (dystonin)
- QKI (QKI, KH domain containing RNA binding)
- PFKFB4 (6-phosphofructo-2-kinase/fructose-2,6-biphosphatase 4)
- ADM (adrenomedullin)
- EEF2 (eukaryotic translation elongation factor 2)
- RPL8 (ribosomal protein L8)
- HSP90AB1 (heat shock protein 90 alpha family class B member 1)
- RPL23 (ribosomal protein L23)
- STC2 (stanniocalcin 2)
- HDAC9 (histone deacetylase 9)
- SERPINE1 (serpin family E member 1)
- RPS27A (ribosomal protein S27a)
- TPT1 (tumor protein, translationally-controlled 1)
- CALU (calumenin)
- UBE2E2 (ubiquitin conjugating enzyme E2 E2)
- APP (amyloid beta precursor protein)
- SLC39A14 (solute carrier family 39 member 14)
- SEMA5A (semaphorin 5A)
- ITPR1 (inositol 1,4,5-trisphosphate receptor type 1)
- HERPUD1 (homocysteine inducible ER protein with ubiquitin like domain 1)
- ABL2 (ABL proto-oncogene 2, non-receptor tyrosine kinase)
- WSB1 (WD repeat and SOCS box containing 1)
- GFPT1 (glutamine--fructose-6-phosphate transaminase 1)
- ROBO1 (roundabout guidance receptor 1)
- GARS1 (glycyl-tRNA synthetase 1)
- HIVEP2 (HIVEP zinc finger 2)
- TSC22D2 (TSC22 domain family member 2)
- ANKRD11 (ankyrin repeat domain 11)
- FLNA (filamin A)
- RPL36 (ribosomal protein L36)
- RAB1A (RAB1A, member RAS oncogene family)
- RPL19 (ribosomal protein L19)
- TMSB4X (thymosin beta 4 X-linked)
- S100A9 (S100 calcium binding protein A9)
- HDLBP (high density lipoprotein binding protein)
- EGFR (epidermal growth factor receptor)
- ZFAND3 (zinc finger AN1-type containing 3)
- NEDD4L (NEDD4 like E3 ubiquitin protein ligase)
- PLEC (plectin)
- PABPC1 (poly(A) binding protein cytoplasmic 1)
- TARS1 (threonyl-tRNA synthetase 1)
- HSPA9 (heat shock protein family A (Hsp70) member 9)
- RPL32 (ribosomal protein L32)
- DGKI (diacylglycerol kinase iota)
- JAK1 (Janus kinase 1)
- KDM3A (lysine demethylase 3A)
- RPL5 (ribosomal protein L5)

Set: Brimonidine_HS-578T
Brimonidine perturbation in HS-578T cell line (Tahoe Therapeutics)
